Organism: Homo sapiens
Source: Harmonizome dataset CMAP Signatures of Differentially Expressed Genes for Small Molecules
Set type: small molecule perturbation
Association: gene-small molecule associations by differential expression of gene following small molecule perturbation
Measurement: gene expression by microarray

Increased expression (99):
ADM2 ALDH4A1 ANKRD40 ARHGEF2 ASAP1 ASB13 ATF7IP2 BCLAF1 BMAL1 BTN2A1 C2CD2L CACTIN CAV3 CD82 CLIC5 CLXN CNGB3 CTNS CYB5R2 DECR2 DERL1 DHX8 DUS2 DXO ENPP2
F12 FASTK GDPD5 GIT2 GLG1 GUSBP3 HDAC5 HNRNPA1 IFITM2 INTS15 IRGQ KLF2 LINC00339 LOC729164 MAP2K2 MARCKS MED6 MEGF6 MRPS12 MRPS14 MST1 MT1HL1 NACA4P NDRG3 NDUFAF4
NIPBL NMT1 NR2F2 NSFL1C ORC4 PAFAH1B3 PBXIP1 PDCD4 PHOX2A PIGZ PLEKHG3 PLK4 PLPPR2 POLM PPIL2 PPME1 PPP4C PRIM2 PSG9 PTP4A1 RAB1B RAD1 RGS14 RIPK1 RPS2
RUNX1-IT1 SATB1 SCD SELENOW SELPLG SEPHS1 SGK2 SH3BP2 SIRT7 SKAP2 SLC7A11 SMG7 TAF1B TAP2 TGM2 TIPIN TMEM127 TMEM161A TSPAN31 TSR3 UBA7 VPS13D XPA ZBTB43

Decreased expression (96):
- HBBP1 (hemoglobin subunit beta pseudogene 1)
- ASAP1-IT1 (ASAP1 intronic transcript 1)
- HAND1 (heart and neural crest derivatives expressed 1)
- RNF121 (ring finger protein 121)
- PRSS22 (serine protease 22)
- MYO19 (myosin XIX)
- OR2S2 (olfactory receptor family 2 subfamily S member 2)
- HDAC11 (histone deacetylase 11)
- ZNF770 (zinc finger protein 770)
- UBL4A (ubiquitin like 4A)
- CBY1 (chibby 1, beta catenin antagonist)
- RLBP1 (retinaldehyde binding protein 1)
- TINAGL1 (tubulointerstitial nephritis antigen like 1)
- BAHD1 (bromo adjacent homology domain containing 1)
- DENND4C (DENN domain containing 4C)
- BCL2L14 (BCL2 like 14)
- FUZ (fuzzy planar cell polarity protein)
- MGMT (O-6-methylguanine-DNA methyltransferase)
- TP53I3 (tumor protein p53 inducible protein 3)
- DENND2B (DENN domain containing 2B)
- SLC5A2 (solute carrier family 5 member 2)
- IPPK (inositol-pentakisphosphate 2-kinase)
- ACVRL1 (activin A receptor like type 1)
- VIPR1 (vasoactive intestinal peptide receptor 1)
- THNSL2 (threonine synthase like 2)
- PKIG (cAMP-dependent protein kinase inhibitor gamma)
- CTRB2 (chymotrypsinogen B2)
- ALDOC (aldolase, fructose-bisphosphate C)
- CRYAB (crystallin alpha B)
- KRT37 (keratin 37)
- PICK1 (protein interacting with PRKCA 1)
- ABL2 (ABL proto-oncogene 2, non-receptor tyrosine kinase)
- CLDN11 (claudin 11)
- APCS (amyloid P component, serum)
- LEMD3 (LEM domain containing 3)
- HMOX1 (heme oxygenase 1)
- ZNF816 (zinc finger protein 816)
- ERCC4 (ERCC excision repair 4, endonuclease catalytic subunit)
- PCSK7 (proprotein convertase subtilisin/kexin type 7)
- CDC37 (cell division cycle 37, HSP90 cochaperone)
- LRFN4 (leucine rich repeat and fibronectin type III domain containing 4)
- CEACAM4 (CEA cell adhesion molecule 4)
- ACP6 (acid phosphatase 6, lysophosphatidic)
- G0S2 (G0/G1 switch 2)
- HOOK2 (hook microtubule tethering protein 2)
- LIMS2 (LIM zinc finger domain containing 2)
- MACROD1 (mono-ADP ribosylhydrolase 1)
- NABP2 (nucleic acid binding protein 2)
- B3GNT3 (UDP-GlcNAc:betaGal beta-1,3-N-acetylglucosaminyltransferase 3)
- AXIN1 (axin 1)
- PLA2G10 (phospholipase A2 group X)
- HOXB1 (homeobox B1)
- PLD2 (phospholipase D2)
- DMTN (dematin actin binding protein)
- WT1-AS (WT1 antisense RNA)
- THRB (thyroid hormone receptor beta)
- STMN4 (stathmin 4)
- GRPR (gastrin releasing peptide receptor)
- PHKG2 (phosphorylase kinase catalytic subunit gamma 2)
- EPB41L5 (erythrocyte membrane protein band 4.1 like 5)
- ZNF219 (zinc finger protein 219)
- SPOUT1 (SPOUT domain containing methyltransferase 1)
- IL22 (interleukin 22)
- PUS7L (pseudouridine synthase 7 like)
- LY6G6C (lymphocyte antigen 6 family member G6C)
- TCTN1 (tectonic family member 1)
- DPEP1 (dipeptidase 1)
- SOX21 (SRY-box transcription factor 21)
- BHMT (betaine--homocysteine S-methyltransferase)
- NAPG (NSF attachment protein gamma)
- GSTA4 (glutathione S-transferase alpha 4)
- BBOF1 (basal body orientation factor 1)
- CCR4 (C-C motif chemokine receptor 4)
- MOXD1 (monooxygenase DBH like 1)
- H2BC10 (H2B clustered histone 10)
- POMZP3 (POM121 and ZP3 fusion)
- ARHGAP10 (Rho GTPase activating protein 10)
- CA9 (carbonic anhydrase 9)
- APBB1 (amyloid beta precursor protein binding family B member 1)
- RTL10 (retrotransposon Gag like 10)
- ADAMTS13 (ADAM metallopeptidase with thrombospondin type 1 motif 13)
- COMMD10 (COMM domain containing 10)
- MTHFS (methenyltetrahydrofolate synthetase)
- ADAM23 (ADAM metallopeptidase domain 23)
- CLCF1 (cardiotrophin like cytokine factor 1)
- TGFB3 (transforming growth factor beta 3)
- P2RX7 (purinergic receptor P2X 7)
- ARHGEF16 (Rho guanine nucleotide exchange factor 16)
- ERMP1 (endoplasmic reticulum metallopeptidase 1)
- FBXO2 (F-box protein 2)
- OR6A2 (olfactory receptor family 6 subfamily A member 2)
- LINC00574 (long independently transcribed non-coding RNA 574)
- GRHL2 (grainyhead like transcription factor 2)
- IRF2BP1 (interferon regulatory factor 2 binding protein 1)
- ZBTB16 (zinc finger and BTB domain containing 16)
- PAX1 (paired box 1)

Gene set: tacrolimus-378
